Gene list: RPS6KA2 knockdown 96h HA1E
Species: Homo sapiens
Database: Enrichr library L1000 Kinase and GPCR Perturbations
Set type: genes differentially expressed after knockdown, knockout, mutation or overexpression of the named gene
Resource: https://clue.io/

Up-regulated or higher (300):
ABCF2, ABCG1, ACAN, ACKR5, ACRV1, ADCY1, ADGRE1, ADGRE3, AFDN, AFF3, AGPAT3, AMFR, ANAPC2, ANK2, APC, APRT, ARHGAP44, ASCC2, ASMTL-AS1, ATG7, ATP11B, AVPR1A, BAZ2A, BCL11B, BICDL1,
BIN3-IT1, BTF3, BUB1, C2, C2CD3, C6orf15, C6orf47, C8B, CA11, CACFD1, CACNG5, CAMKV, CAPN9, CASP5, CCDC28A, CCHCR1, CCR6, CDC25C, CDC34, CDHR2, CDKN2D, CEP15, CEP192, CEP83, CGGBP1,
CHAT, CHRNB4, CMKLR1, CMKLR2, CNOT6, CNR2, CNTN5, CORO1B, CRHR1, CRYBA4, CSNK1D, CST5, CSTF2T, CT62, CTAGE1, CXCL2, CXCR4, CYB5B, CYP4F2, CYRIB, DAXX, DHFR, DHODH, DIAPH3, DKKL1,
DMC1, DNAI4, DRICH1, DTX3, E2F3, EFCAB6, EFR3B, EHMT2, ENTREP2, EPM2A, EPS15L1, ERCC1, ERN1, ETV5, EVI5, FAABTP, FAM106A, FAM204A, FAM224A, FASTKD2, FETUB, FGF21, FLOT1, FPR2, GABRB3,
GAPDH, GCK, GGCX, GJB5, GLMN, GLP2R, GLS2, GNL3LP1, GPR137, GPR173, GPR45, GSTCD, GTPBP1, H1-6, H2AC4, H2AP, H3C1, H3C12, H4C2, HHLA1, HK1, HMGXB4, HP, HRH4, HSPA9,
HSPBAP1, HYMAI, IDO1, IFT81, IL7, IQCH, ITGB1BP1, ITPR2, KCMF1, KCNC2, KCNG1, KDM4D, KIAA0513, KLHDC10, KLHL20, KLHL26, KLHL28, KLK1, KLRA1P, KPNA6, KRT24, KRTAP4-7, LAPTM4A, LARP1, LARP7,
LCOR, LDHAL6B, LINC00574, LINC00837, LOC100130331, LOC100131510, LOC100131532, LOC100272228, LOC100287483, LOC92249, LRP1B, MAGEA6, MAGOH2P, MAML3, MAP4K3, MAPK4, MAPK7, MAPKAPK5-AS1, MASP2, MCF2, MCL1, MCM3AP-AS1, METTL4, MICOS10P1, MMP27,
MPP2, MRPS11, MRPS18C, MRPS22, MTX2, MUM1, MYF5, MYL7, N4BP2L1, NDUFA2, NDUFA5, NEURL1, NFIX, NME6, NPY2R, NPY5R, NSUN7, NTHL1, OR2S2, OSGIN2, PAQR3, PDCD1LG2, PDGFB, PDHA1, PDS5B,
PHF20L1, PHF21A, PLA2R1, PLXNB3, PPIL2, PPP1R10, PRAMEF10, PRAMEF12, PRKCE, PSG7, PSMB1, PTGER2, PTK2B, PTPN6, PYHIN1, QTMAN, RAC1, RAI1, RASGRP2, RBM26, RFX3, RIC3, RIMS2, RNF14, RNF186,
RNF32, RPL7, RPS10, RPS29, RTEL1, SCAP, SEMA3F, SERPINB4, SIAH1, SIN3B, SLC38A4, SLC7A2, SNAPC4, SND1, SNRK, SOX30, SPATA31C2, SRGAP3, ST7L, ST8SIA3, STEAP1, SUMO3, SUV39H2, SYN2, TAOK2,
TARS2, TBL1Y, TFDP1, TIAM2, TKFC, TLR1, TLR8, TMCO6, TMEM187, TMEM208, TMSB4Y, TOP3A, TRAP1, TRD, TRH, TRMT13, TSBP1, TSPAN9, TTLL5, TUBGCP5, TULP4, UBXN2B, ULBP1, URB1, VAMP1,
VASH1, VPS13A, VPS37C, WDTC1, YEATS4, YY2, ZBED4, ZBTB7A, ZC2HC1C, ZFR2, ZNF135, ZNF177, ZNF180, ZNF200, ZNF208, ZNF304, ZNF350, ZNF493, ZNF586, ZNF654, ZNF764, ZNF778, ZNF787, ZNF839, ZNRD2

Down-regulated or lower (300):
ABCB4, ABHD11, ADAM19, ADGRB1, ADRA1D, AGRP, ANGPTL8, ANK1, ANXA2P1, ANXA2P3, APC2, APH1A, AQP6, ARAP1, ARL6IP5, ARMH3, ARNT2, ASB7, ASCL2, ATP2B3, ATXN7L1, AVPR2, BARX2, BCL3, C11orf24,
CACNA1S, CAPN10, CBARP, CCAR2, CCDC28B, CCDC70, CCN6, CDA, CDC42EP4, CDK20, CENPT, CER1, CFAP410, CFLAR, CHRDL1, CHRNE, CHST11, CIDEA, CLDN11, CLIP1, CMTR1, COL13A1, COQ3, CPN1, CRACDL,
CRCP, CRH, CRYGC, CSTF2, CT55, DDN, DDX6, DES, DESI1, DGKE, DHDDS, DIO3, DKFZP434A062, DNAH3, DNAJB12, DNAJC3, DNAJC8, DNM1, DRD3, EDN1, EEF2KMT, EHD2, ENTPD2, F2RL3, FAM110D,
FAM168A, FAM66D, FANCC, FGF18, FGF8, FLJ11710, FOXL1, FRK, FTCD, GADD45G, GDNF, GGA1, GLYAT, GNAT3, GNRH2, GOLIM4, GORASP1, GPR25, GPR85, GRK2, GRK3, GSTT4, H4C13, HCFC1R1, HCRT,
HCRTR1, HDLBP, HNRNPR, HOXD13, HOXD9, HSD17B4, HSPB2, HSPG2, HYI, IDE, IFNAR2, IGLV6-57, IKBKG, IL36A, INO80B, INSR, INTS15, ITGA2B, JPH3, JPT2, KANK1, KAT8, KCNA2, KCNC1, KCND2,
KCNF1, KCNQ4, KCNV2, KDM5B, KIR3DX1, KLF1, KLF15, KRT19P2, LEPROT, LFNG, LGALS9, LHX5, LILRA2, LIMK1, LIMS1, LINC00474, LOC145678, LRP1, LRRC75B, LYPLA2, MAPK8IP3, MCM3, MEOX1, MIR622, MITF,
MLANA, MLL4, MMP24, MMS19, MPP1, MPV17, MSH4, MTHFR, MTSS2, MYH6, MYO19, NAGLU, NCBP2, NCR1, NECTIN1, NENF, NEU2, NGDN, NKAIN1, NRTN, NTN3, NUDCD3, OBSCN, OPRL1, OR7E19P,
OTOF, PACS2, PADI1, PAF1, PAK2, PAM, PART1, PCDHA5, PCDHGB6, PDE6A, PDXK, PEX10, PFDN1, PIK3C3, PIK3R5, PITPNC1, PKP3, PLEKHA4, PLEKHM2, POLA2, POPDC2, PORCN, PRKCG, PRSS1, PSMD9,
PTPN1, PYCR1, RAB11FIP3, RAB3GAP2, RAPSN, RARB, RASAL2, RASSF7, RGR, RGS6, RHOD, RHOQ, RHOT2, RNF2, RPL3, RPL30, RPL3L, RPL7A, RPS23, RRN3P1, RTCB, RTN4, RUFY3, RUNX1, RWDD2B,
S1PR4, SATB1, SDHAP1, SEC14L4, SEMA3D, SEMA4G, SHARPIN, SIRT6, SLC22A7, SLC25A16, SLC26A6, SLC30A5, SLC39A4, SLC52A2, SLC5A2, SLC6A20, SLC6A7, SMURF1, SNRPB2, SNX15, SPEG, SRC, SSTR5, STAG3L4, STARD8,
STUB1, STXBP6, SYT2, TACC1, TAF13, TAFAZZIN, TBX1, TCF15, TCL6, TCP11L1, TEAD3, TERF2IP, TGFB1, TGFBI, TIMM8A, TINF2, TLK1, TMCC2, TMEM39A, TNFRSF12A, TOM1L1, TONSL, TOP3B, TPMT, TRA2B,
TRAPPC12, TRBV10-2, TRIM32, TWF2, UBE2E1, UBE2NL, UBE4B, UGDH, UPB1, VAT1, VCX2, VPS33B, YES1, YKT6, ZBTB14, ZBTB7C, ZFAND5, ZIC1, ZNF16, ZNF185, ZNF24, ZNF384, ZNF385D, ZNF780B, ZPR1P1
